MGS1171 Murine TA and EDL muscles calorie restricted diet v control GSE34773
Mus musculus, Enrichr library SysMyo Muscle Gene Sets

Study: GSE34773
Set type: genes differentially expressed in disease samples or models against controls
Resource: http://sys-myo.rhcloud.com/

Up-regulated or higher (129):
1500015A07Rik 1700007L15Rik A930003A15Rik Acot10 Acot9 Actc1 Adsl Akap7 Aldh9a1 Armh4 Atraid Babam1 Bbs10 Bcap29 Btf3l4 Bzw2 Ca14 Cacnb1 Casq2 Cdk5rap3 Cenpq Chrna1 Chrnb1 Col9a1 Cops3
Cox7a2 Crhr2 Cs Cth Ctxn3 Ddb2 Ddt Ddx20 Dmd Dnm1l Gpt Echs1 Eci2 Egln3 Eloa Etfa Exoc3l4 Fahd1 Fmc1 Foxred1 Fyco1 Gas6 Gcdh Ghitm Ginm1
Gins1 Gm5436 Got1 Gramd1b Grpel1 Grsf1 Gstk1 H4c8 Hagh Hcfc1r1 Hint3 Hpdl Idh1 Iqsec2 Itgb1bp2 Kif1b Kyat3 Lcn2 Lias Lrg1 Lsp1 Map1lc3a Mcrip2 Mgst3 Atr
Mrpl37 Mrps22 Mrps30 Mrps31 Mybph Myh8 Myo5c Ndufa7 Ndufaf4 Neu2 Neurl2 Npr3 Nup88 Oxnad1 Pdp1 Pdss1 Peg3 Pgap4 Phykpl Pak1 Pnpla2 Pole3 Pou4f1 Ppp1r1a Rbmx
Rilp Scn3b Sel1l3 Selenbp1 Sema3a Sh3glb1 Sh3kbp1 Sh3rf2 Sik3 Smyd4 Snord104 Spata7 Srpk3 Ssr3 St3gal5 Stard7 Stbd1 STRA13 Tcaim Tfdp2 Timm50 Tm6sf1 Tmem52 Tmem70 Tstd3
Ufsp1 Wdr1 Xpnpep1 Zfp503
